CRCGN015_HEPG2_48H:K24
Homo sapiens, Harmonizome dataset Carcinogenome Chemical Perturbation Carcinogenicity Signatures

tris(2-chloroethyl) phosphate 11.14 um perturbation at 48 h in HEPG2 (Carcinogenome)

Set type: small molecule perturbation
Association: gene-small molecule perturbation associations by differential expression of gene following small molecule perturbation
Measurement: gene expression by L1000 assay

Increased expression (3):
ABHD6 ANO10 METRN

Decreased expression (3):
PROM1 SCYL3 RHOB
